# Genes Up-Regulated In The Cortex Of zQ175 KI Mice Vs WT GSE123657

Organism: Mus musculus
Source: Enrichr library HDSigDB Mouse 2021
Set type: gene signatures collected for Huntington's disease research
Resource: https://www.hdinhd.org/

Genes (138):
- Stmn2 (stathmin-like 2)
- Cited2 (Cbp/p300-interacting transactivator, with Glu/Asp-rich carboxy-terminal domain, 2)
- Cntn6 (contactin 6)
- Prob1 (proline rich basic protein 1)
- Anxa5 (annexin A5)
- Rell1 (RELT-like 1)
- Nipal3 (NIPA-like domain containing 3)
- Sp140 (Sp140 nuclear body protein)
- Snn (stannin)
- Slc45a3 (solute carrier family 45, member 3)
- Macrod1 (mono-ADP ribosylhydrolase 1)
- Apod (apolipoprotein D)
- Fut10
- Pcyt1b (phosphate cytidylyltransferase 1, choline, beta isoform)
- Met (met proto-oncogene, receptor tyrosine kinase)
- Lgals8 (lectin, galactose binding, soluble 8)
- Akr1a1 (aldo-keto reductase family 1, member A1)
- Cyb5r3 (cytochrome b5 reductase 3)
- Nav3 (neuron navigator 3)
- Palld (palladin, cytoskeletal associated protein)
- Glrx (glutaredoxin)
- Tgfb1i1 (transforming growth factor beta 1 induced transcript 1)
- Snx32 (sorting nexin 32)
- Rab4a (RAB4A, member RAS oncogene family)
- Enpp6 (ectonucleotide pyrophosphatase/phosphodiesterase 6)
- Taok3 (TAO kinase 3)
- Pcdh11x (protocadherin 11 X-linked)
- Rbm3 (RNA binding motif (RNP1, RRM) protein 3)
- Npr2 (natriuretic peptide receptor 2)
- Ewsr1 (Ewing sarcoma breakpoint region 1)
- Trpv2 (transient receptor potential cation channel, subfamily V, member 2)
- Babam2 (BRISC and BRCA1 A complex member 2)
- Dnah14 (dynein, axonemal, heavy chain 14)
- Bean1 (brain expressed, associated with Nedd4, 1)
- Trnau1ap (tRNA selenocysteine 1 associated protein 1)
- Antxr1 (anthrax toxin receptor 1)
- Ccdc136 (coiled-coil domain containing 136)
- Bcas3 (BCAS3 microtubule associated cell migration factor)
- Palm3 (paralemmin 3)
- Frzb (frizzled-related protein)
- Rprm (reprimo, TP53 dependent G2 arrest mediator candidate)
- Pcdhb19 (protocadherin beta 19)
- Nop14 (NOP14 nucleolar protein)
- Flot2 (flotillin 2)
- Slc6a15 (solute carrier family 6 (neurotransmitter transporter), member 15)
- Ntn4 (netrin 4)
- Htr5a (5-hydroxytryptamine (serotonin) receptor 5A)
- Atf7ip (activating transcription factor 7 interacting protein)
- Cry1 (cryptochrome circadian regulator 1)
- Cavin2 (caveolae associated 2)
- Flot1 (flotillin 1)
- Prr14 (proline rich 14)
- Col8a1 (collagen, type VIII, alpha 1)
- Plb1 (phospholipase B1)
- Aloxe3 (arachidonate lipoxygenase 3)
- Zfp57 (zinc finger protein 57)
- Tgfbr3 (transforming growth factor, beta receptor III)
- Mturn (maturin, neural progenitor differentiation regulator homolog (Xenopus))
- Stk10 (serine/threonine kinase 10)
- Tmc3 (transmembrane channel-like gene family 3)
- Abhd1 (abhydrolase domain containing 1)
- Masp1 (MBL associated serine protease 1)
- Arsb (arylsulfatase B)
- Ammecr1 (AMMECR nuclear protein 1)
- Fads3 (fatty acid desaturase 3)
- Klhl20 (kelch-like 20)
- Chdh (choline dehydrogenase)
- Rab11fip1 (RAB11 family interacting protein 1 (class I))
- Tpm2 (tropomyosin 2, beta)
- Rab33a (RAB33A, member RAS oncogene family)
- Vwa3a (von Willebrand factor A domain containing 3A)
- Flnc (filamin C, gamma)
- Crmp1 (collapsin response mediator protein 1)
- Fbxo21 (F-box protein 21)
- Marcks (myristoylated alanine rich protein kinase C substrate)
- Il17d (interleukin 17D)
- Trim7 (tripartite motif-containing 7)
- Pou3f2 (POU domain, class 3, transcription factor 2)
- Calhm5 (calcium homeostasis modulator family member 5)
- Dpysl3 (dihydropyrimidinase-like 3)
- Prdm8 (PR domain containing 8)
- Bag3 (BCL2-associated athanogene 3)
- Kcnq4 (potassium voltage-gated channel, subfamily Q, member 4)
- Pwwp2b (PWWP domain containing 2B)
- Nr3c2 (nuclear receptor subfamily 3, group C, member 2)
- Rufy1 (RUN and FYVE domain containing 1)
- Itga3 (integrin alpha 3)
- Phf1 (PHD finger protein 1)
- Tef (thyrotroph embryonic factor)
- Syngr3 (synaptogyrin 3)
- Manba (mannosidase, beta A, lysosomal)
- Sstr1 (somatostatin receptor 1)
- Col4a3 (collagen, type IV, alpha 3)
- Bex1 (brain expressed X-linked 1)
- Neurod1 (neurogenic differentiation 1)
- Sav1 (salvador family WW domain containing 1)
- Fah (fumarylacetoacetate hydrolase)
- Acox3 (acyl-Coenzyme A oxidase 3, pristanoyl)
- Tfr2 (transferrin receptor 2)
- Adamts2 (ADAM metallopeptidase with thrombospondin type 1 motif 2)
- Armcx6 (armadillo repeat containing, X-linked 6)
- Med12 (mediator complex subunit 12)
- Fkbp1b (FK506 binding protein 1b)
- Tceal3 (transcription elongation factor A (SII)-like 3)
- Maf1 (MAF1 homolog, negative regulator of RNA polymerase III)
- Psme1 (proteasome (prosome, macropain) activator subunit 1 (PA28 alpha))
- Pofut1 (protein O-fucosyltransferase 1)
- Tuba1a (tubulin, alpha 1A)
- Rgma (repulsive guidance molecule family member A)
- Nudcd3 (NudC domain containing 3)
- Dlx4 (distal-less homeobox 4)
- Rspo3 (R-spondin 3)
- Kdelr1 (KDEL (Lys-Asp-Glu-Leu) endoplasmic reticulum protein retention receptor 1)
- Cbx4 (chromobox 4)
- Gemin7 (gem nuclear organelle associated protein 7)
- Fam124a (family with sequence similarity 124, member A)
- Cyp4x1 (cytochrome P450, family 4, subfamily x, polypeptide 1)
- Fmo1 (flavin containing monooxygenase 1)
- Stn1 (STN1, CST complex subunit)
- Mypn (myopalladin)
- Polr2a (polymerase (RNA) II (DNA directed) polypeptide A)
- Flna (filamin, alpha)
- Scg5 (secretogranin V)
- Extl2 (exostosin-like glycosyltransferase 2)
- Cdh20 (cadherin 20)
- S1pr3 (sphingosine-1-phosphate receptor 3)
- Slc41a3 (solute carrier family 41, member 3)
- Rnasel (ribonuclease L (2', 5'-oligoisoadenylate synthetase-dependent))
- Map2k5 (mitogen-activated protein kinase kinase 5)
- Tomm34 (translocase of outer mitochondrial membrane 34)
- Mov10 (Mov10 RISC complex RNA helicase)
- Tmem43 (transmembrane protein 43)
- Gng3 (guanine nucleotide binding protein (G protein), gamma 3)
- Mgst3 (microsomal glutathione S-transferase 3)
- Plat (plasminogen activator, tissue)
- Ctsf (cathepsin F)
- Hdac1 (histone deacetylase 1)
- Dnase1l1 (deoxyribonuclease 1-like 1)

Study: GSE123657
